Organism: Homo sapiens
Source: Harmonizome dataset NIBR DRUG-seq U2OS MoA Box Gene Expression Profiles
Set type: drug perturbation
Association: gene-drug perturbation associations by differential expression of gene following drug perturbation
Measurement: gene expression by RNA-seq

Increased expression (32):
- TMEM258 (transmembrane protein 258)
- TIMM10 (translocase of inner mitochondrial membrane 10)
- ELOB (elongin B)
- ATP5MF (ATP synthase membrane subunit f)
- FAU (FAU ubiquitin like and ribosomal protein S30 fusion)
- RPL28 (ribosomal protein L28)
- LGALS1 (galectin 1)
- POLR2L (RNA polymerase II, I and III subunit L)
- RPS18 (ribosomal protein S18)
- RPLP2 (ribosomal protein lateral stalk subunit P2)
- RPL36 (ribosomal protein L36)
- PPDPF (pancreatic progenitor cell differentiation and proliferation factor)
- UFD1 (ubiquitin recognition factor in ER associated degradation 1)
- PSMB6 (proteasome 20S subunit beta 6)
- TZMP1 (transition zone microprotein 1)
- SNRPD2 (small nuclear ribonucleoprotein D2 polypeptide)
- RPS17 (ribosomal protein S17)
- PSMB3 (proteasome 20S subunit beta 3)
- RPLP0 (ribosomal protein lateral stalk subunit P0)
- RPL35 (ribosomal protein L35)
- ATP5MC3 (ATP synthase membrane subunit c locus 3)
- ATP5MC1 (ATP synthase membrane subunit c locus 1)
- NDUFA11 (NADH:ubiquinone oxidoreductase subunit A11)
- RPS11 (ribosomal protein S11)
- UQCR10 (ubiquinol-cytochrome c reductase, complex III subunit X)
- UBA52 (ubiquitin A-52 residue ribosomal protein fusion product 1)
- JPT1 (Jupiter microtubule associated homolog 1)
- CHCHD2 (coiled-coil-helix-coiled-coil-helix domain containing 2)
- PLIN5 (perilipin 5)
- RPS16 (ribosomal protein S16)
- MRPL41 (mitochondrial ribosomal protein L41)
- NDUFB11 (NADH:ubiquinone oxidoreductase subunit B11)

Decreased expression (5):
- CPA4 (carboxypeptidase A4)
- COL1A1 (collagen type I alpha 1 chain)
- RPS6KB1 (ribosomal protein S6 kinase B1)
- EXT2 (exostosin glycosyltransferase 2)
- AP1G1 (adaptor related protein complex 1 subunit gamma 1)

Set: AE-64-IK64_0.1uM
Dose=0.1uM (Novartis)
